Gene set: scriptaid-6919
Species: Homo sapiens
Database: Harmonizome dataset CMAP Signatures of Differentially Expressed Genes for Small Molecules
Set type: small molecule perturbation
Association: gene-small molecule associations by differential expression of gene following small molecule perturbation
Measurement: gene expression by microarray

Increased expression (100):
ABAT ABCG1 ADM AHR AKAP13 ANGPTL4 ANKRD12 AQP3 ARG2 ARHGAP26 ASMTL ATG2A AVPI1 BAIAP2 BAMBI BMAL1 C8ORF60 CCN1 CCN2 CD55 CDKN1A CEP290 CFAP69 CLDN8 CORO1A
CRISPLD2 CSGALNACT2 CTH CXCR4 DDIT4 DENND3 DLX2 DNAJC12 DNAJC6 DPYSL4 DUSP1 DUSP10 EAF2 EPPK1 FABP4 FYN GADD45A GLCE GPRC5A HIC2 HMGCS1 HOXA1 HSPA2 IDI1 IL11
INSIG1 KDM4B KLHL24 L1CAM LAMP1 LIPG LMCD1 LSS MKNK2 MMP1 MMP10 MMP16 NEDD9 NFKBIE NPC1 NPM3 NR4A1 OASL PDGFRA PDLIM5 PELI1 PER1 PMAIP1 RAB11FIP1 RAI2
RGL1 RHOB RPL14 S100P SAT1 SKI SLC16A3 SLC25A44 SOBP SQLE SREBF1 ST3GAL5 STC1 STEEP1 SUGP1 SYT1 TBC1D16 TGFBR3 TJP3 TPP2 TUBA3C TUBB2B TUFT1 WDR19 WDR47

Decreased expression (100):
NSD1, CDC42EP1, LMNB1, PLK1, ASAP1, DDA1, PRRG4, UBE2M, APOBEC3C, NUTF2, MALL, TMEM230, MPDU1, PTPN9, MACROH2A2, HOXB13, ITPKB, RIN2, CXCL1, PSMC3, KIF15, SCAMP4, KEAP1, ARL2, TXLNA,
CDC37, SETD1B, SNRNP40, ABL1, TIMM50, LCP1, MEPCE, LOXL1, RBM23, USP21, CUL1, PLP2, YIPF5, TRIB3, NFKB1, NR1H2, CTDSP1, GPR87, LIF, ALG3, ADORA2B, PIAS3, TMEM39B, AATF, PSAT1,
COQ9, IL7R, CAD, TSPAN1, DEAF1, ZBED1, PGD, CAPNS1, AP5S1, NSMAF, FZD8, NHEJ1, DPM2, PXDC1, MMACHC, GET3, TACO1, POLR2J2, SMAGP, ADNP, ERI3, ZNF532, PLAU, XBP1, ZNF282,
PEF1, FOSL1, ARAF, GRPR, PSENEN, KDM5C, ASCC1, SH3BGRL3, COA7, BCAR3, POGK, TNFRSF12A, HAS2, VEGFC, CBR3, FOXA1, SMYD5, TBL1XR1, EIF2S3, METTL8, PPP1CA, HMGA2, SRSF8, TLCD3A, SERPINH1
